6-bromoindirubin-3'-oxime-6585
Homo sapiens, Harmonizome dataset CMAP Signatures of Differentially Expressed Genes for Small Molecules

Set type: small molecule perturbation
Association: gene-small molecule associations by differential expression of gene following small molecule perturbation
Measurement: gene expression by microarray

Increased expression (100):
ABCA7 ACVR1B AGPAT2 AK1 AKR7A3 ALDH3B1 ANK3 APH1A AQP3 ARHGEF10L ATOSB BAX BTBD7 CASP1 CATSPERZ CCDC85C CDADC1 CDH7 CLIC3 CLN3 CLN6 CSTF2T CTNS CYLC1 CYP1A1
CYP1B1 EML3 ENTPD4 EP300 EXOC7 FBXL7 FBXO31 FKBP8 FZD1 GPR137 GSK3A H2BC11 HDGFL3 HOMER3 HOXA10 HSD17B8 HTT INPP5K JUNB JUP LMF2 LMNB1 LOC157562 MOCS1 MYL6
NAV3 NDE1 NR3C1 NUDT13 NUPR1 OBSCN OSBPL10 PCBP2 PEX11A PEX6 PFDN6 PGAP2 PKP1 PLAG1 PLCD1 PPP3R1 PRR7 PTGFR QTGAL RAB3GAP1 RARG RHOBTB2 RPAIN RPLP2 RTL8A
RUFY3 SERPINB3 SHFL SIRT6 SORBS3 SOWAHC SPATS2L SRC STC2 STK16 STX2 SUGP1 TAP2 TNFRSF25 TRADD TRAF4 TRIM66 TRMU UBQLN4 WDR47 XYLT2 ZBTB43 ZNF268 ZNF79 ZNF862

Decreased expression (98):
ABT1, AKR1B1, ALDH2, AMOTL2, ANKRD36, ARHGAP24, ARID3B, ARID5B, ASAP1, ATP11B, BCL2L13, BSG, C10orf88, CCN2, CD70, CDK18, CEMIP, CEMIP2, CLK1, CNTN1, COQ8A, COX6A2, CPE, CTNNBIP1, DARS2,
DDX6, DENND2D, DLEU2, EPPK1, ERO1A, FABP4, FAT4, FBXL6, FBXO2, FBXW7, FGD6, FZD4, FZD8, GBX2, GDE1, GID4, GSTM2, H2AC14, HCG4, HOXC5, HSPA2, IL10RB, KDM5C, LNPEP, MACF1,
MAGOHB, MANEA, MAP4K2, MCMBP, MCOLN1, MDFI, ME3, MITF, NIP7, NPY1R, NSD1, ODR4, OPRPN, PALMD, PCYT2, PIGB, POLR3F, PRSS16, PTCD2, RAI2, RHOC, RPE, RPL23AP32, RPS4Y1, SCARA3,
SENP2, SHROOM2, SLC27A3, SLC4A1AP, SMG9, SOAT1, SPEG, SREK1IP1, SYNC, SYNE2, TBL1XR1, TIMM17B, TMEM230, TNFRSF12A, TRAF5, TRAPPC14, TTN, TTPAL, ULBP2, USP8, WASF1, ZNF324, ZNF671
